EPHA6 knockdown 96h A375
Homo sapiens, Enrichr library L1000 Kinase and GPCR Perturbations

Set type: genes differentially expressed after knockdown, knockout, mutation or overexpression of the named gene
Resource: https://clue.io/

Up-regulated or higher (300):
ABCA2, ABO, ACOXL, ACSS3, ACTL7B, ACTR1A, ACTR5, ADCY10, ADGRE3, AGTR2, AKAP4, ALPI, ANAPC10, ANGPTL8, ANKH, AP4S1, ARFGEF2, ARFRP1, ARHGAP25, ARID1A, ATN1, ATP8B2, AURKB, AXIN1, B4GALT7,
B9D1, BAD, BIN3-IT1, BOK, BRD7, BTNL3, BUB1B, C1orf35, C8orf44, CACNA1C, CACNG5, CASP9, CBARP, CCDC9, CCNK, CCT5, CCT8L2, CDC20, CDC42BPA, CDHR2, CEACAM4, CFAP43, CHMP1A, CHRNA1, CHRNA10,
CHRNA4, CHRNB3, CHRNE, CLCA4, CLEC11A, CLOCK, CLUL1, CNTLN, COMT, CRYBA2, CRYBG2, CSN1S1, CSN2, CTIF, CXXC1, DALRD3, DBP, DCAF10, DCAF15, DCLRE1A, DCUN1D2, DECR1, DEPDC5, DHODH, DHX35,
DMC1, DNAJC24, DOCK6, DOHH, DPEP3, DTX2P1-UPK3BP1-PMS2P11, DUX1, DUX4L8, DYNC2H1, EFEMP2, EML2, EN1, ERC1, ERCC2, ERMAP, EVX1, EYA3, FAAP24, FAM114A2, FAM182A, FAM215A, FBXO21, FFAR3, FKBP6, FLT4,
FOXN3-AS2, FZD9, FZR1, GALR2, GAS8-AS1, GBX2, GIP, GNL3LP1, GNRH1, GP1BB, GPER1, GPR25, GPR75, GUCA1B, H2AX, H2BC15, H2BC3, HGC6.3, HIC1, HIF1A, HOOK2, HTR2B, IER3IP1, IFNG, IGF2-AS,
IGLV6-57, IL13, INPP5J, ITPK1, KAZN, KCNC4, KCNK13, KCNMB3, KCNQ4, KDELR1, KDM4D, KDM8, KIAA0894, KIAA1654, KIF24, KIF5C, KRT84, LAGE3, LAMC2, LIM2, LMO4, LOC257152, LRCH1, LRFN3, LRP3,
LRRC14, LRRC42, LTB4R2, LUZP4, LY6G6E, MAGOHB, MANBA, MC2R, MC5R, MCF2, MDM4, ME2, MEF2D, MEG3, METTL4, MGC2752, MKRN7P, MLL4, MRPS12, MSRB2, MTHFR, MTNR1B, MTRF1L, MYCT1, MYH13,
NAGLU, NCLN, NFS1, NIPAL3, NMT2, NMUR1, NOL10, NOP14-AS1, NPAP1, NSG1, NXF2, OPRD1, OR6A2, OSBPL10, OVOL2, OXCT2, P2RX3, P2RY10, P4HTM, PCDH1, PCSK6, PDLIM4, PDX1, PEX16, PF4V1,
PHEX, PHF14, PKDREJ, PLAAT1, PLCB3, PLK2, POLH, POLM, POU2F2, POU3F3, PPBPP2, PPP1R14B, PPP2CB, PRO2012, PRODH, PRPF31, PRRC2A, PTCD2, PTHLH, PTMS, PXDN, RAB7A, RAD52, RAG2, RALGPS1,
RAPSN, RFX3, RGS6, RHBDL1, RMND5B, RNF41, RPGRIP1, RPS6KB2, RTEL1, SCAND2P, SCG5, SCN2B, SCT, SDK2, SETDB1, SGTA, SH3PXD2A, SIM1, SIRT3, SIX5, SLC12A6, SLC24A1, SLC2A4, SLC35G2, SLC43A1,
SLC7A4, SLC9A1, SNCB, SOBP, SOX1, SPAG8, SPATA31C2, SPPL2B, SPTB, SPTLC2, SRCAP, SSTR5, STK11, SUGP1, SUPT5H, TIPRL, TMEM106C, TNNI2, TNNT3, TONSL, TOP6BL, TRIM45, TRMT2A, TRPA1, TSPAN9,
TUBA8, TULP1, TUT1, UBE2I, UBTD1, UBXN2B, USP4, VCPIP1, VCX2, VPS54, WDR44, WNT7A, YIPF6, ZBBX, ZFPL1, ZFTRAF1, ZMYND10, ZNF205, ZNF335, ZNF343, ZNF473, ZNF75D, ZNF76, ZNF771, ZP2

Down-regulated or lower (300):
ABI2, ABRAXAS2, ADAM17, ADAM20, ADAMTS20, ADIPOR1, ADPRH, AGFG1, AHCYL1, AIMP1, AKAP5, AKIRIN2-AS1, AMHR2, ANKMY1, AOC4P, API5, ARID4A, ARNT2, ARRB1, ART1, ASAP3, ASIC1, ASPHD1, ASTE1, ATP13A3,
ATP5MG, ATP6AP2, AVL9, AVP, AZGP1, B4GALT6, BAHD1, BCL2L14, BEND5, BIRC2, BMAL2, BRCA1, BRD3OS, BTBD18, BTK, BTN2A3P, BTN3A1, C11orf58, C2orf42, C6orf15, CABP1, CACNG1, CALCA, CAMK4, CCDC198,
CCDC28B, CD58, CDKL5, CENPS, CEP192, CEP55, CFTR, CHST3, CIITA, CLCA2, CLCN5, CNOT8, COMMD9, COTL1, COX11, CPS1-IT1, CPSF1, CRYGC, CSF2RB, CSTF2, CTSL, CYP2A13, DBH, DCX, DDX47,
DEFA4, DEGS1, DNAAF8, DNASE2B, DNM1, DOCK5, DOK4, DRG2, DUSP3, EIF3J, ELF2, EMC3, EMILIN2, EP300, ERMP1, ERN2, EXT1, F12, FAM66D, FGF16, FNDC11, FOXE1, FOXRED2, GALNT11, GCNT2,
GDE1, GEMIN8, GJA1, GJB1, GJB3, GLB1L2, GLI1, GPN3, GPRIN2, GRAMD4, GRIN2D, GTF2B, GTF3C5, HABP4, HJURP, HMGCS1, HOPX, HS1BP3, HTR7P1, HTRA2, ICAM1, IFNA6, IMP4, ITGB3, JADE1,
KIR3DX1, KLF12, KLF15, KPNA5, KRT17, KRT35, KRTAP1-3, KRTAP4-7, LAMA1, LAT2, LGALS13, LGALS3, LHFPL2, LHPP, LILRA1, LINC00474, LMNB1, LOC145678, LSG1, MAGEB4, MAP6D1, MAPKAPK3, MARCHF6, MAT2A, MED13,
MED31, MEN1, MEOX2, METAP2, MFN1, MIER2, MIPEP, MKS1, MRPL49, MVB12B, MVD, MYH1, NAGPA, NALF2, NAV3, NCOR1, NDUFA9, NEUROD4, NIN, NLE1, NME8, NPTX2, NSL1, NSUN5P2, OBP2A,
OR12D2, OR5I1, OTOF, OTULINL, OXA1L, PADI1, PAK6, PCNA, PDCD6, PEAK1, PFN1, PHF10, PHLPP2, PHOX2B, PIGK, PIGV, PLA2G4A, PLK3, PMS2P1, PNLIPRP1, POLE3, POLR2K, PPIEL, PREPL, PREX2,
PRKN, PRODH2, PRPS1L1, PRUNE1, PSMB10, PSMB6, PSMC5, PSMD7, PTPN18, PTPN3, PTPRZ1, PUS7L, PYCR1, RARRES1, RARS2, RASSF4, RBM12, RBMX, RFC4, RFXAP, RGS11, RPGR, RPL31, RPL7A, RREB1,
RRP1B, S100A11, SCLY, SCNN1G, SDHA, SEPHS1, SESN1, SF3B2, SHB, SLC16A5, SLC22A2, SLC22A6, SLC26A4, SLC4A2, SLC7A8, SLCO1A2, SMC1A, SMTN, SMURF1, SNRNP200, SNX24, SPAG1, SPOCK1, SRD5A1, SSX7,
STAC, STOML2, SULT4A1, SUOX, SUV39H2, TAS2R7, TBC1D13, TCF20, TCP10L3, TFAP4, TFIP11, THTPA, TJP2, TK1, TLX3, TMEM151B, TMEM80, TMPRSS4, TNFRSF21, TNPO3, TOGARAM1, TOM1L1, TOP3A, TP53BP2, TRAF2,
TRAFD1, TRIM21, TRPC3, TRPM8, TSN, TUBGCP4, UBE4B, ULK4, UNC5C, UPF3B, VWA1, WDR48, WNT1, XRCC6, ZIC4, ZMIZ1, ZNF142, ZNF174, ZNF197, ZNF282, ZNF507, ZNF518A, ZNF552, ZNF586, ZNF613
